Organism: Mus musculus
Source: Enrichr library RNAseq Automatic GEO Signatures Mouse
Set type: genes differentially expressed between conditions of a GEO RNA-seq study

Up-regulated or higher (250):
Ccnt2, Gm5941, Zfp984, Gm13862, Kcnip2, Mtr, Rnasel, Gm16060, Gm28036, Zfp976, Cox20-ps, Crebrf, Arel1, Zranb2, Top2a, Pi16, Stxbp4, Gm4877, Acrbp, GM20721, Gm9157, Fgf7, Fundc2, Trmt13, Nap1l5,
Lrpprc, Tatdn3, Sipa1l1, Nostrin, Cdh20, Capza1, Muc4, Nova1, Gm10240, Map3k7, Gm3002, Gm7285, Cnot6, Zfp40, Gm5564, Eps8, Eif2s3x, Gm29781, Cdk5r1, Fxyd1, Tab3, Max, Glb1l, Hlf, Ryr1,
Pts, Gm5620, H2ac19, Sema6d, Pfkfb2, Rpl10-ps3, Exosc8, Pcmtd2, Zfp873, Lrmda, Ddx20, Zfp952, Tbc1d16, Dennd6a, Eps8l1, Ints6l, Ccnj, Catspere2, 4833420G17Rik, Bnip2, Ldlrad4, Filip1l, Plpp6, Phka2, Rbm5,
Zfp60, Ell2, Zfp758, Gm13207, Gab1, Rpl17-ps11, Krt10, Plekha1, Pias2, Vkorc1l1, Hgd, Il7r, Lcat, Gm9522, Tmem87a, Ap1s3, Ghsr, Ogfod1, Wdhd1, Gm13370, Slc36a2, Znhit1, Cd180, Zrsr2, Supt20,
Bmi1, Snn, Stam2, Arl15, Kcnj13, Polk, Kdm5c, Trim12c, Rpl23a-ps14, Ddx17, Gm15501, Smad5, Depdc1a, Actn3, Nae1, Gm9378, Rasgrp4, Dnajb7, Slc22a28, Ogt, Upk1b, Elk4, Rasgrf2, Gm43106, Btbd10,
Gm2897, Mbip, Gapdhs, Gm6793, Xaf1, Dek, Gm26992, Rps12-ps9, Klhl24, Setdb1, Eif2a, Cep295, Far2, Hycc2, Map2, Armc3, Prkcq, Rbm4b, Gm13316, Rnf34, Rpl30-ps9, Kif14, Lin54, GM20671, Rbfox1,
Gm2810, Aqp4, Slfn8, Hdac9, Gm12715, Gm44126, Mboat1, Or5m11b, Mterf1b, Gm20775, Lrrc39, Metap1d, Gm21969, Saxo6, Rtl9, Slc36a1, Gm12161, Zfp760, Mmachc, Gm13331, Maml2, Gm4631, Lpar6, Gm17538, Tfcp2,
Acap2, Gm3182, Haus6, Gm21992, Pdcd5, Sh2d6, Veph1, Ttc5, Gm20537, Or11i1, Prkd3, Zfp944, Gm9800, Tmed2b, Hycc1, Tagln, Ang, Gm6611, Cops5, Gm12924, Mki67, Srsf10, Zfp975, Gm4294, Arih2,
4930595D18Rik, Gm5121, Lpp, Cds1, Zfp329, Tmigd3, Adam19, Lemd3, Tmem60, Gm10135, Simc1, Gm2986, Tlr6, Carmil1, Gnb4, Stil, Zfp808, Tmem243, Gm29487, Bub1, Gm8522, Nhs, Kdm6a, Pcdhb15, Ccdc62,
Gm5431, Zfp68, Or4d10b, Luc7l3, Elac1, Fbxl7, Gm12870, Gmfb, Ndc80, Eya4, Rsbn1l, Gm13407, Ccl27a, Cdc37l1, Gm8159, Cnot7, Cacnb2, Gm20662, Syt6, Ifi203-ps, Tbc1d15, Scmh1, Prorp, Gm10916, Bnip3l-ps

Down-regulated or lower (250):
Rab11b, Ppp1ccb, Psmg3, Rps23-ps1, Bcat2, Maged1, Ctsz, Fam174c, Rps27a-ps2, Rpl31-ps8, Ctnna1, Kdm5d, Prkaca, Man1c1, Fam20c, Grpel1, Pdia4, Tuba4a, Gm18665, Mb21d2, Tagln2, Gm10123, Tnfrsf1a, Sh3tc1, Cebpa,
Fcgr4, Dnajb11, Hsp90b1, Cyba, Gm20605, D8Ertd738e, Myl6, Pwwp3a, RP23-325D10.3, Nkd2, Tspan31, Cd9, Gm44984, Tbcc, Eif2s3y, Ssr3, Hspa8, Parvb, Txndc15, GM10434, Gpr34, Lrp10, Or1j10, Slfn1, Prdx1,
Epb41l3, Siva1, Gm10052, Eef1d, Mtrnr2l7, Tnfrsf22, Gcdh, Gltp, Btg1, Gm15459, Zfp36l2, Arpc3, Bcl3, Ank, Pdia6, RP23-218K15.5, Anxa5, Rpl19, Sema6b, Trpm5, Rpl10a-ps1, Plbd2, Tubb1, Sorl1, Eva1b,
Tnrc18, Xdh, Tpbgl, Nfatc2, Plekhg1, Fkbp2, Fkbp4, Ccr1, Abracl, Ptgds, Raver1, Olfml3, Nckap5l, Nme2, Hsp90ab1, Cd274, Pcx, Nap1l1, Xlr4b, Gm26965, Nucleolin, Prxl2a, Gm45234, Tmem98, Tnip1,
Cacna1s, Ik, Cln8, Ncor2, Cx3cr1, Gnl3l, Gm4017, Cyb5r1, Coa3, Tssk1, Enpp2, Rnf7, Angptl7, Spmip6, Bst2, Hspa5, Slc25a34, Mid1, Anp32b-ps1, Ube3a, Chchd2, Aldh1l1, Prmt2ip, Hadhb-ps, Rps2,
Prrc2a, Tomm40l, Zfp622, Arpin, B3gnt7, Dnpep, Mid1-ps1, Zc2hc1c, Iqgap1, Rpl7, Mknk2, Epha5, Gm15427, Gm10039, Mpnd, Cdc42ep4, Tex264, Slc4a5, Ninj1, Zfp1, Ldha, Uty, Sdf2l1, Ccdc124, Ptma,
Aifm3, Gm21769, Tmem14c, Pxn, Trim65, Pemt, Relb, Grap, Ddx3y, Prss12, Gstp1, Gm21748, Nelfcd, Lkaaear1, Gadd45b, Qprt, Gatd3a, Tigar, Ckap4, Prex1, Gm2011, Erp29, Sall3, Gm7336, Pfkp,
Sh2b2, Ski, Lsm5, Rpl15-ps3, P4hb, Ccr5, Mtap, Timm8a1, Steap3, Matk, Gm12671, Bin3, Gm10163, Ly9, Ccdc88b, Xbp1, Pih1d1, Map1s, Dnaja1, St8sia6, Pdia3, Cyb5r3, Lsm8, Bin2, GM21860,
Zfp507, Tmem119, Ctsc, Traf2, Vav2, Hsp90aa1, Nab2, Hmox1, Gstk1, Mtcl2, Gm21742, Hpgd, Ticam2, Fndc7, Rps16-ps2, Ctif, Gm14308, Acadl, Zbtb7a, Zfpm1, Gm12918, Dlk2, Gm42927, Creg1, Cox7a2l,
Nr2f6, Lrrc74b, Epop, Abhd15, Gm10359, Scpep1, Cnih1, Tedc1, Gpr152, Cbr3, Mnt, Mrps26, Mon1b, Hyou1, Ptpn13, Pmepa1, Fam217b, Rhbdd3, Irs2, Gna15, Gm13461, Sult2a8, Hpcal1, Frem3, Smarca5

Gene set: Oligodendrocyte Relevant Central Nervous GSE53789 2
Study: GSE53789
